Gene list: PDGFRB
Species: Homo sapiens
Database: Harmonizome dataset CM4AI KOLF21J CRISPRi Gene Perturbation Atlas
Description: platelet-derived growth factor receptor, beta polypeptide. This gene encodes a cell surface tyrosine kinase receptor for members of the platelet-derived growth factor family. These growth factors are mitogens for cells of mesenchymal origin. The identity of the growth factor bound to a receptor monomer determines whether the functional receptor is a homodimer or a heterodimer, composed of both platelet-derived growth factor receptor alpha and beta polypeptides. This gene is flanked on chromosome 5 by the genes for granulocyte-macrophage colony-stimulating factor and macrophage-colony stimulating factor receptor; all three genes may be implicated in the 5-q syndrome. A translocation between chromosomes 5 and 12, that fuses this gene to that of the translocation, ETV6, leukemia gene, results in chronic myeloproliferative disorder with eosinophilia. [provided by RefSeq, Jul 2008] (NCBI Entrez Gene Database, 5159)
Set type: gene perturbation
Association: gene-gene perturbation associations by differential expression of gene A following perturbation of gene B
Measurement: gene expression by RNA-seq

Increased expression (214):
CSNK2A2IP, GDA, LAT, SCGN, ADGRF5, SPECC1L, CRHR1, SERPINA11, OSTN, HRH1, TLR5, APBB3, SNX31, APOBEC1, PRELP, RIPPLY2, ZSCAN22, TMEM86A, NKD2, PCDHAC1, DNAAF19, CPLX1, LGALS2, EBF4, SEMG1,
IRX4, WEE2, APOA1, GLUD2, SERPINA10, HRH4, NYAP2, CD6, TNFRSF6B, SCN2B, MYBPHL, CEMP1, DCAF4L1, C1orf146, OR1L8, MS4A15, MAGED4, SPDYE11, PARD6A, SLC37A2, ETV2, TNIP3, ALPK2, TAL2, GJB1,
LRRC52, PAX6, ARHGAP36, LRG1, ASB18, C19orf67, KCNMB1, SPACA5, SPMIP11, CCN3, H3-5, H2BC1, DDC, CAPN9, C6orf141, PLCZ1, SMPX, CCDC187, CGB3, MPIG6B, CIROZ, OR56B2, MINDY4B, IQCN, MAJIN,
DNAAF6, FNDC11, DUSP29, IGSF22, TUBA4B, PRG4, CD48, THPO, PCDHB10, KLHL33, HHEX, HNF4A, NTRK1, TSSK4, SCN10A, LYSMD2, TMEM236, FOXD4L5, SAMD11, UTS2, CASP10, S100B, S100G, EXOC3L1, PRRT4,
GJA5, PLA2G4D, CXCR2, SLC32A1, GOLGA6B, WFDC9, ADAM7, HKDC1, APOC2, MAB21L2, FAM209A, MPLKIP, C11orf96, PHOSPHO1, LRRC36, FNDC9, APLNR, TTLL10, GOLGA6C, OPRK1, CERKL, OTC, RSPH10B, ENTPD8, UBXN10,
SLC22A31, CLEC4A, LOXHD1, SERPINB7, SERPINB8, CCNA1, GBX2, TEX29, DAW1, VWF, PRSS38, ENTPD2, C2CD4D, LRRK2, EGR2, KLK5, UTS2B, ACSBG2, WNK3, ART3, HSPB2, MMP12, RNASE1, GALNT15, SNTN,
BIN2, DHRS7, GRM6, DSPP, ATP6V0D2, TEX35, GJA10, IL23R, WFDC13, ADRA1B, FOXG1, MSANTD1, ANXA1, FGF6, FOXP3, SLC30A10, DAND5, CMPK2, SP100, OR13A1, ELANE, KCNU1, ZBED6, ROM1, CYP2C19,
RNF224, UBASH3A, UNC119B, ANKZF1, TRIM54, ATXN7L2, LYNX1, REM2, DNAJC9, CHD9, EPS8, SYNE2, COL4A1, SLC38A12, HELLS, TOR1AIP2, TBX22, KLHL22, GRWD1, NLE1, SERINC1, SLC39A8, PPP2R5C, PLEKHH2, RNF150,
CIT, VTI1A, SCRN1, NAGPA, RORB, SHISAL2A, FGR, TMA16, CFAP43, DDX11, GRIK4, TSPYL1, BZW2, RFTN2

Decreased expression (92):
- VSTM2L (V-set and transmembrane domain containing 2 like)
- KCNAB1 (potassium voltage-gated channel subfamily A regulatory beta subunit 1)
- BMP2 (bone morphogenetic protein 2)
- KLRB1 (killer cell lectin like receptor B1)
- PPM1J (protein phosphatase, Mg2+/Mn2+ dependent 1J)
- ACTB (actin beta)
- NCCRP1 (NCCRP1, F-box associated domain containing)
- F2 (coagulation factor II, thrombin)
- CDKN2A (cyclin dependent kinase inhibitor 2A)
- B3GNT8 (UDP-GlcNAc:betaGal beta-1,3-N-acetylglucosaminyltransferase 8)
- CHRNB4 (cholinergic receptor nicotinic beta 4 subunit)
- CHRNB2 (cholinergic receptor nicotinic beta 2 subunit)
- SAXO2 (stabilizer of axonemal microtubules 2)
- FANCD2OS (FANCD2 opposite strand)
- KIF19 (kinesin family member 19)
- CLCNKB (chloride voltage-gated channel Kb)
- CACNB3 (calcium voltage-gated channel auxiliary subunit beta 3)
- OSGIN1 (oxidative stress induced growth inhibitor 1)
- TBC1D31 (TBC1 domain family member 31)
- SLC2A7 (solute carrier family 2 member 7)
- C3 (complement C3)
- RBM46 (RNA binding motif protein 46)
- ARHGEF33 (Rho guanine nucleotide exchange factor 33)
- AKR1D1 (aldo-keto reductase family 1 member D1)
- TNFRSF18 (TNF receptor superfamily member 18)
- ELF3 (E74 like ETS transcription factor 3)
- MALL (mal, T cell differentiation protein like)
- PNMA8C (PNMA family member 8C)
- ZNF491 (zinc finger protein 491)
- IZUMO3 (IZUMO family member 3)
- BSND (barttin CLCNK type accessory subunit beta)
- LOC124903233 (uncharacterized LOC124903233)
- SLITRK5 (SLIT and NTRK like family member 5)
- INCA1 (inhibitor of CDK, cyclin A1 interacting protein 1)
- IFI35 (interferon induced protein 35)
- CREG2 (cellular repressor of E1A stimulated genes 2)
- SPATA6 (spermatogenesis associated 6)
- INHA (inhibin subunit alpha)
- KCNA7 (potassium voltage-gated channel subfamily A member 7)
- MKRN2OS (MKRN2 opposite strand)
- CLEC18B (C-type lectin domain family 18 member B)
- PLD6 (phospholipase D family member 6)
- ADM5 (adrenomedullin 5 (putative))
- CXCR6 (C-X-C motif chemokine receptor 6)
- PODXL (podocalyxin like)
- DNAJC18 (DnaJ heat shock protein family (Hsp40) member C18)
- ADGRB1 (adhesion G protein-coupled receptor B1)
- LONP1 (lon peptidase 1, mitochondrial)
- SRD5A3 (steroid 5 alpha-reductase 3)
- LRRC45 (leucine rich repeat containing 45)
- PGPEP1 (pyroglutamyl-peptidase I)
- ERGIC2 (ERGIC and golgi 2)
- DISP2 (dispatched RND transporter family member 2)
- DDX27 (DEAD-box helicase 27)
- ZNF469 (zinc finger protein 469)
- RTCA (RNA 3'-terminal phosphate cyclase)
- STAC3 (SH3 and cysteine rich domain 3)
- CEP85 (centrosomal protein 85)
- TGFB1I1 (transforming growth factor beta 1 induced transcript 1)
- INPP5J (inositol polyphosphate-5-phosphatase J)
- ZNF408 (zinc finger protein 408)
- CCT4 (chaperonin containing TCP1 subunit 4)
- EIF6 (eukaryotic translation initiation factor 6)
- TRPM4 (transient receptor potential cation channel subfamily M member 4)
- PSKH1 (protein serine kinase H1)
- PLEKHF1 (pleckstrin homology and FYVE domain containing 1)
- NR2C1 (nuclear receptor subfamily 2 group C member 1)
- TAX1BP3 (Tax1 binding protein 3)
- RNF10 (ring finger protein 10)
- ESRRG (estrogen related receptor gamma)
- NCOA6 (nuclear receptor coactivator 6)
- FGD3 (FYVE, RhoGEF and PH domain containing 3)
- CHRNA10 (cholinergic receptor nicotinic alpha 10 subunit)
- QRICH2 (glutamine rich 2)
- LRRC39 (leucine rich repeat containing 39)
- PHACTR4 (phosphatase and actin regulator 4)
- ZNF891 (zinc finger protein 891)
- TSKU (tsukushi, small leucine rich proteoglycan)
- RAB35 (RAB35, member RAS oncogene family)
- NRK (Nik related kinase)
- CDT1 (chromatin licensing and DNA replication factor 1)
- GGA3 (golgi associated, gamma adaptin ear containing, ARF binding protein 3)
- ZBTB5 (zinc finger and BTB domain containing 5)
- ZNF500 (zinc finger protein 500)
- CTNND2 (catenin delta 2)
- NTN1 (netrin 1)
- CLMP (CXADR like cell adhesion molecule)
- PRPF6 (pre-mRNA processing factor 6)
- GAA (alpha glucosidase)
- EHD4 (EH domain containing 4)
- GET3 (guided entry of tail-anchored proteins factor 3, ATPase)
- FTCD (formimidoyltransferase cyclodeaminase)
